Gene set: CRCGN016_MCF10A.TP53.M_24H:D02
Species: Homo sapiens
Database: Harmonizome dataset Carcinogenome Chemical Perturbation Carcinogenicity Signatures
Description: 1-hydroxyphenazine 33.33 um perturbation at 24 h in MCF10A.TP53.M (Carcinogenome)
Set type: small molecule perturbation
Association: gene-small molecule perturbation associations by differential expression of gene following small molecule perturbation
Measurement: gene expression by L1000 assay

Increased expression (75):
ALAS1 HLA-DRA TCEA2 CRELD2 GARRE1 BAMBI PCK2 FGFR4 MSRA CCDC85B TXNRD1 SUPV3L1 NIT1 HLA-DRB1 TKFC DDTL SLC25A1 DGCR6L MAN2C1 MMP2 H2BC21 SULT2A1 DNAJC17 MINDY1 NFKBIE
ANAPC2 TMEM53 PON3 WIF1 MICAL3 CERK TOP3B PRSS8 HERC6 H2AC19 THAP7 SLC25A28 DCAF11 RAMP2 GSTA1 GSDMB ZBTB48 MPST MED15 GTPBP2 YPEL1 SKIC8 IRF6 CIAO3 ACAA1
KLHDC2 WBP2 WDR73 PRODH PLA2G4A CREB3L4 MINPP1 WASHC5 TMEM265 SLC35A1 DCAF10 RNF115 AKR7A3 PPOX ST6GALNAC2 POLD4 HMOX1 SMPDL3A CHAC1 CHMP4B CYP21A2 UBE2L6 ASL TMEM254 VPS39

Decreased expression (50):
PCNA, ANKRD10, THAP11, AURKA, DNM1L, CDC20, HSPA1A, KIF20A, KIF14, TRAPPC3, EZH2, PLK1, MAP4K4, TUBB6, SLC35F2, MEAF6, MCM3, TSPAN3, HNRNPA2B1, STMN1, CDCA4, CAB39, NOP56, LDHA, CCNB2,
HOXA5, TPX2, CRY1, DSG2, TOP2A, TLK1, FASTKD5, TCERG1, LOC112694756, ELAVL1, CDK6, TIMP1, FHL2, COL4A1, PYGL, VPS35, NOSIP, RESF1, LAMC1, TMEM185B, NCK2, CCT6A, SNX5, OSMR, OXA1L
